# Tiotidine

Organism: Homo sapiens
Source: Enrichr library LINCS L1000 Chem Pert Consensus Sigs
Set type: genes differentially expressed after treatment with a drug or compound
Resource: https://maayanlab.cloud/sigcom-lincs/#/Download

Up-regulated or higher (248):
CYP1B1, NQO1, DLK1, IGFBP4, TACSTD2, CRISP3, POSTN, IMPA2, PLXNC1, SPRR3, SCD, FN1, PDLIM5, KRT7, RTN1, OBSL1, PPP1R3C, VAMP3, TFAP2C, ALDH1A2, LCP1, RNASE6, MEIS2, ATP6V1A, CCNA2,
LMNB1, STAM, FOXA1, ALDH3A1, DLC1, LMO2, CSTA, KRT6A, CDKN2C, TSPYL4, MELK, RAD21, CA12, PLBD1, BUB1B, IGSF3, HSPB7, IDH2, HPGD, RAD23B, CPE, ZNF83, ITGB2, SMAGP, LY6D,
FADS1, ESPL1, TCTA, CD40, PARP2, NPY, KIF20A, SRC, S100P, AKR1B10, PGC, ANGPT1, RBM47, SUB1, PROM1, ABCA8, TPPP3, PGF, ATF5, AGT, GATM, CALHM2, VLDLR, G6PD, CXCL8,
SINHCAF, HACD1, ELP1, FNBP1, APOB, AMIGO2, RCAN2, LYPD3, PPL, KCNJ15, DPYSL3, MRPS2, STAT6, GJA1, ATP2A2, P3H2, NMU, EFHD2, ABL1, PLCB1, LGALS1, GLIPR1, ANPEP, KCNJ2, DKK1,
AKR1C3, NMB, LEPR, GALC, KYNU, NEK7, SPON2, SQLE, FGG, GABRP, KRT16, FEZ1, LAMC1, S100A7, KRT15, RHOBTB3, MSMB, ANP32E, MAP3K5, SERPINB2, BTBD3, OLFML2A, MLPH, KRT19, IFI44,
LCN2, KRT17, MMP7, HSPB8, TSPAN7, DNAJB6, SLC11A2, LAMB1, RSRP1, CSRP1, OLFML3, APOL1, KANK1, STC2, LAT2, MAPK6, MX1, LAMP3, ADI1, ENPP2, PVALB, NRXN3, ADARB1, HSDL2, MAGEA6,
AFP, ZDHHC17, NRIP1, SLC19A2, S100A8, MTUS1, SRGN, SERPINB4, KIT, EMC7, TSPYL5, DHRS3, KRT14, GNAS, PFKP, SKP2, FABP5, CHI3L1, XCL1, NYNRIN, TPBG, RNASE1, RTN2, DICER1, BIRC5,
PLAC8, DNAJA3, CDH1, IL1RN, SMARCA1, HNRNPH2, RAB25, PSD3, TFRC, HS2ST1, GBP1, GPC3, RDH11, PTP4A3, AKR1C1, PDLIM3, HOXB2, PRC1, ABCB6, CHST2, SLC23A2, FXYD3, CDKN1B, DPYD, SYNM,
TOP2A, SLC16A5, FZD6, COL6A3, ATP11B, NSMAF, MKNK1, TBC1D4, SERPINH1, SUN1, MYBPC1, CD200, S100A9, PCSK6, PRAME, UBA2, PNISR, EFR3A, CDC20, DOCK9, SCPEP1, PLK1, KRT13, DEPDC1, S100A10,
PMP22, KLK11, KCNK3, PI3, CCNB2, CD36, HBB, IRS1, GDF15, LYZ, SC5D, MAGEA3, ARF3, PFKM, PFN2, QPCT, IGSF1, AKR1C2, KRT6B, RACGAP1, HOPX, PKIA, S100A12

Down-regulated or lower (244):
SEL1L3, EIF5, F2RL1, HERPUD1, YIPF5, ENPP1, CLU, CALML4, MT1G, TXNIP, CNOT4, LYRM4, NVL, R3HDM4, GMDS, CXADR, GAA, NBPF10, TGFBR2, MAFB, CXCL14, ZNF394, KRT20, CCNG2, SSR3,
CLMN, EIF5B, PCYOX1, TXNL1, TMEM47, CD79B, HTR2B, EIF2S3, FEM1C, HLA-DQA1, STAB1, SLC1A4, CTSS, UGT2B17, PCSK1N, SNX11, MSRA, CEMIP, GPA33, POLR2J2, GPR137B, AKAP8L, TWIST1, TSPAN1, DCXR,
MRPL40, FBXW12, C1QTNF3, GCH1, CST5, DIXDC1, FKBP5, QDPR, POLD4, FKBP14, SMAD1, SFRP4, TSLIG3A, BMP6, PYCR1, MAN1A1, PAWR, CYFIP2, PTPRCAP, HPD, ETNPPL, GINS4, FIS1, ANXA5, PHLDA2,
EPAS1, SHC1, ISG20, MATN1, UFD1, CAMK2N1, COL11A1, CDH17, SEMA6A, PIP, FABP1, ATP2B1, RUBCNL, HMOX1, BRD2, TM9SF3, EEF1D, MUC2, AKAP12, HSD11B2, PIPOX, TOX3, TUBB2B, ABCB1, CRIP1,
PRRX1, AZGP1, OSBPL10, DPEP1, PHLDA1, PAPSS2, AK4, ZDHHC14, NPIPB3, CD59, SNAPC1, CREBL2, TPM2, CREB1, TLR2, MT1E, ADAM15, ADRM1, TCL1A, PLG, WFS1, INHBA, ATP8B1, UGP2, TTPAL,
LGALS4, COL9A3, METRN, TAX1BP1, NUBPL, ZNF721, ROBO1, CHP1, MXI1, SLC16A1, CHIC2, BPGM, CARMIL1, RSL1D1, GPR143, CDK2AP2, CD9, TLR4, L1CAM, PDCD4, WFDC1, FBXO11, FBN1, COG5, PIP5K1B,
MYB, SLC6A8, RARRES2, FBN2, TXNDC9, IMPDH2, NR1I2, PPP3CA, ZMAT3, AKIRIN1, SLC67A1, NAT1, KRCC1, ATP2A3, HAUS2, ZBTB38, EAF2, HSD17B8, OARD1, TMEM106B, ASS1, ZNF91, NEBL, ERAP2, IER3IP1,
SLC44A4, SNAI2, SELE, CAST, RBM34, EPS8L3, ZNF160, PRSS21, KLF5, PTK6, RPL36, FGFR1, ALDOB, PRKACB, IFI27, YTHDF1, KDELR3, MT1F, SLC35F2, NFKBIE, SETD6, RGS13, PSMC3IP, SYT1, UEVLD,
XPNPEP1, COMP, ZNF430, SGPP1, ICA1, SLC12A2, AP1S2, CDK14, CALD1, ADIRF, MT1X, ZNF652, UBE2H, ZKSCAN1, PLSCR3, RHOC, MS4A1, AOC1, PCK1, ITGB4, MT1H, JAG1, ITGA6, ZNF277, FCGBP,
BTG1, EPYC, SLC17A5, GPM6B, ASPN, CLDN3, AAMDC, TFF3, EREG, ARL4A, DDIT4, SLC27A2, CASP2, DBN1, NR4A2, CTTN, THBS1, OSMR, BPHL
